Set: SAR-245408
Species: Homo sapiens
Database: Enrichr library LINCS L1000 Chem Pert Consensus Sigs
Set type: genes differentially expressed after treatment with a drug or compound
Resource: https://maayanlab.cloud/sigcom-lincs/#/Download

Up-regulated or higher (248):
TUBB2A, ALDH1A3, RBP1, IER3, DLC1, EPCAM, RUFY3, HSPA14, BHLHE41, SPHK1, RHOH, SERPINE1, AXIN1, NTRK2, POLE2, LAGE3, CDC45, NAE1, ABL1, MRPL15, MID1, ATG3, DUSP5, CBR3, DEPTOR,
DUOX2, MXRA7, SNAP25, PDGFA, TFF3, SERPINB9, MAT2A, NTS, ACTA2, PHLDA2, MYLK, FSTL1, LEF1, PLXNC1, ACTG2, COL14A1, NPDC1, AK4, CBFB, PSCA, MGLL, HELLS, NXT1, MDFIC, FLNA,
BANK1, MAP7, HPGD, HBB, AKAP12, USP13, DUOX1, TNFRSF12A, TFRC, FGFR1, PLP1, RCAN1, OLFM4, ANOS1, GPM6B, MT1X, TRIB2, MTERF3, TAGLN, PNISR, SFRP4, SCUBE2, SEMA6A, UPP1, COX7A1,
GPRASP1, POSTN, PLAC8, TCIM, ALOX5, MT1H, EXOSC8, F3, ADIRF, RGS1, SORD, DPYSL3, BEX1, CYB5R2, SEPHS1, SH3YL1, CEP170, ZBTB20, INHBA, WWTR1, EAF2, PDZRN3, ZFP36L1, COL15A1, NANOG,
ASPN, KCNJ16, ANXA1, GREM1, AEBP1, EDEM1, CALD1, G0S2, NNMT, KRT7, TMEM47, CXCL8, RPS4Y1, CCR7, DNAJA3, SPRY2, COL16A1, PARP2, TACSTD2, RAB11FIP2, SOBP, LXN, PLAT, NOC3L, EPB41L4B,
CDC25A, NPAS2, POLR3G, MMP7, ELK3, RAD51, SPARC, SATB1, MLPH, MAB21L2, DUT, LY86, NEBL, SFRP1, SPOCK1, INA, STAR, AKT3, SCD5, PCP4, ABLIM1, ANXA10, SRPX, AMIGO2, GPX2,
GOLGA8A, TNC, PLEKHA5, ABCA8, DNMT3B, PLN, GPNMB, CD36, LSM7, LTF, FABP4, STK10, CHRDL1, THBD, PROM1, PLIN2, SLC25A37, IGFBP5, GNG12, FGF2, GYPC, ELF5, CDH3, PTX3, CCN2,
RNF128, OPHN1, PHLDA1, LYZ, CNN1, FOSL1, RPP38, DTL, DOCK10, FABP5, WNT5A, CCN1, FANCL, SDC2, PSAT1, HOPX, LPP, DCLRE1C, GJA1, PPARG, RRS1, PSMB8, CH25H, ABCC5, MTCL1,
THBS4, SPRR3, P2RX5, MGP, AXL, MX1, FHL2, KDM5D, GINS1, DDX21, CD200, MCM10, KRT13, NMI, LMCD1, MYH11, LSM5, MYH10, S100B, PAQR4, EEF1E1, PSMB9, RUFY2, TUBB6, TIMM9,
THBS2, LAMP5, KCNJ15, TRIP6, LUM, PLPP2, RPL10, MYL9, LMOD1, SERPINE2, PMP22, UPK1B, MRPL12, FBN1, CXCL14, SPP1, DES, SRPX2, PLA1A, PDLIM4, LMO3, TSC22D2, NDN

Down-regulated or lower (242):
CA11, DHCR24, KDELR1, GLUL, SMPDL3A, PHF20, MINDY1, SDCBP, AKR1C2, GLG1, ID2, AQP3, RAP2A, DNAJA1, EFNB2, GPX3, RALGDS, GPR88, NEU1, CFB, GNLY, PRDX6, ODC1, GBP2, NHERF1,
KCTD12, CITED2, GZMA, ABCC4, PI3, PLPPR1, CST3, PSMF1, PLD3, ACVR1B, EPHX1, MAFB, NCKAP1, ADD3, P4HA1, CCDC92, IL17RB, JUP, SELENBP1, FAM117A, UBE2Q1, CYFIP1, CCL18, LPIN2, TMOD3,
BCAM, HLA-DQA1, SULT1A1, CNPY3, KDM5B, SEPHS2, PCYOX1, SULT1A2, RSF1, COCH, ITPRID2, GPER1, STC2, RNF103, TPSAB1, RACGAP1, KDM5A, TMBIM6, CDA, NPC2, CLCA1, AGO3, CTSZ, TPSB2, CAMKK2,
GABARAPL1, C2, CLCN4, ENC1, PEX11A, SC5D, UBE2H, CXCR4, KLHL21, GOLPH3, PPP1R3C, ANXA4, RAPGEF2, CXCL9, ARCN1, FAXDC2, BECN1, TNFSF10, DCAF6, CCNG2, IFITM2, WASL, SGK1, ST6GAL1, KRT14,
AKR1C1, ACSL3, MKNK1, PMM2, DMXL2, CALM3, ABHD2, NPC1, TOB1, RPN2, CANT1, USP9X, NFAT5, CEACAM6, DEFB1, RASGRP1, VNN1, HPSE, HERPUD1, S100A10, HOXD1, PUDP, NDRG1, LGALS2, IFITM3,
BRD8, GRN, KLRC3, SERINC1, HNMT, TFPI2, PFKM, LYPD1, APLP2, COPA, EIF2AK1, HMGCR, GALNT6, CD14, QPRT, AKAP9, AZU1, PAPSS2, KRAS, CP, BAZ2A, PKM, ALDH2, CTH, HSPA8,
CCL20, PAPSS1, CD163, NUPR1, CDKN1B, FBXO34, RXRA, RORA, PGF, FCGRT, HSPA6, CYBB, GLRX, CTNND1, INSIG2, USP7, HSPA1A, KLK5, MARK4, BAG3, DNAJB1, MAN2B1, ADIPOR2, SLC37A4, TXNIP,
TPP1, SQLE, SESN1, HBP1, RTN3, IDO1, TFPI, DNAJC12, MKRN1, SELENOP, EFNA1, NLK, SLC2A3, CASP10, CX3CR1, PGAM1, OPN3, AAMDC, SLC35E2B, BRD2, IFNG, PTP4A3, AGAP1, SIDT2, TMC5,
NCOA2, MICB, SF3B1, TSC22D3, MSRB1, XCL1, MYO6, HLA-DQB1, CLTC, LTA4H, RNF5, YPEL5, PNRC1, RGS2, SGMS1, PPP1CC, S100A14, ZNF124, ZG16, ERGIC3, RETREG3, OSBPL1A, GRB7, ULK1, VAMP3,
BTG1, PRCP, UNC119B, NBPF10, RBM47, FOXO4, CCL4, CDKN1A, FAM8A1, CALCOCO2, MICU1, HP, SCPEP1, PEG10, TBX2, NRBF2, HMGB2
